# LJP007 HEPG2 24H-dacomitinib-10

Organism: Homo sapiens
Source: Enrichr library LINCS L1000 Chem Pert
Set type: genes differentially expressed after treatment with a drug or compound
Resource: https://clue.io/

Up-regulated or higher (75):
ABHD4 AKR1B10 ALDOB CALML4 CD52 CGRRF1 COCH CRISPLD2 CTSL CXCL2 CXCL5 CXCL8 CYP1B1 DDIT4 ENPEP F2RL1 FADS1 FDFT1 FOSL1 FOSL2 GARS1 GNB5 GOLM1 GREM1 GSDME
GULP1 HMGCS1 HMOX1 HPGD HSPA1A HSPB8 HSPH1 HTATIP2 IDS IFI16 INAVA JMJD6 KBTBD11 LDLR LRP10 LRRFIP1 MAD1L1 MAFF MAPK13 MECOM MICB MSMO1 MTHFD2 MUC13 MXI1
NIBAN1 NQO1 NUPR1 PDLIM5 PDZK1IP1 PFN2 PHGDH REG1A RHOQ RRAGD SEL1L3 SERPINE1 SLC7A1 SLC7A7 STC2 STEAP1 TGM2 TM4SF1 TM4SF20 TMC5 TSPAN8 TUBB2A TXNRD1 UCHL1 WLS

Down-regulated or lower (57):
- ABCA8 (ATP binding cassette subfamily A member 8)
- ADH1B (alcohol dehydrogenase 1B (class I), beta polypeptide)
- ADIRF (adipogenesis regulatory factor)
- APMAP (adipocyte plasma membrane associated protein)
- ARF4 (ARF GTPase 4)
- CAV1 (caveolin 1)
- CD14 (CD14 molecule)
- CD74 (CD74 molecule)
- CDC42 (cell division cycle 42)
- CEBPA (CCAAT enhancer binding protein alpha)
- CIRBP (cold inducible RNA binding protein)
- CLU (clusterin)
- CNIH4 (cornichon family member 4)
- COL1A2 (collagen type I alpha 2 chain)
- COL3A1 (collagen type III alpha 1 chain)
- CTSC (cathepsin C)
- DMD (dystrophin)
- EFEMP1 (EGF-like fibulin extracellular matrix protein 1)
- ELP1 (elongator acetyltransferase complex subunit 1)
- ERBB2 (erb-b2 receptor tyrosine kinase 2)
- EXOSC4 (exosome component 4)
- FAM13A (family with sequence similarity 13 member A)
- FCGBP (Fc gamma binding protein)
- IFITM2 (interferon induced transmembrane protein 2)
- IFITM3 (interferon induced transmembrane protein 3)
- ISG15 (ISG15 ubiquitin like modifier)
- KANK1 (KN motif and ankyrin repeat domains 1)
- LUM (lumican)
- LYZ (lysozyme)
- MAL (mal, T cell differentiation protein (MAL blood group))
- MATN2 (matrilin 2)
- MGP (matrix Gla protein)
- MPZL2 (myelin protein zero like 2)
- MTSS1 (MTSS I-BAR domain containing 1)
- NANOG (Nanog homeobox)
- NELL2 (neural EGFL like 2)
- P3H2 (prolyl 3-hydroxylase 2)
- PRDX2 (peroxiredoxin 2)
- PRDX4 (peroxiredoxin 4)
- PTGER4 (prostaglandin E receptor 4)
- RAD23B (RAD23 nucleotide excision repair protein B)
- RBP4 (retinol binding protein 4)
- RBPMS (RNA binding protein, mRNA processing factor)
- S100A4 (S100 calcium binding protein A4)
- SERPINF1 (serpin family F member 1)
- SLC29A1 (solute carrier family 29 member 1 (Augustine blood group))
- SLC39A6 (solute carrier family 39 member 6)
- SORL1 (sortilin related receptor 1)
- SPP1 (secreted phosphoprotein 1)
- SPRY1 (sprouty RTK signaling antagonist 1)
- STMN1 (stathmin 1)
- TGFBR3 (transforming growth factor beta receptor 3)
- TRIM22 (tripartite motif containing 22)
- TSPAN6 (tetraspanin 6)
- TXNIP (thioredoxin interacting protein)
- XIST (X inactive specific transcript)
- YWHAE (tyrosine 3-monooxygenase/tryptophan 5-monooxygenase activation protein epsilon)
